Set: MAPK7 CONSTITUTIVE ACTIVATION HUMAN GSE17939 SAMPLE 2307
Species: Homo sapiens
Database: KEA3, kinase perturbations GEO library
Content: genes that change after a single kinase is perturbed (GEO study)

Genes (301):
ABRACL, ACTG1, ADM, ALDH1A1, APLN, ARF4, ARHGAP18, ARHGAP29, ARL6IP1, ARMCX2, ARMCX6, ATP1B1, ATP1B3, ATP6V1G1, BASP1, BCAT1, BEX3, BIRC2, BLOC1S5, BMP4, BZW2, C6orf62, CASP7, CAV1, CBX1,
CBX3, CCL2, CCN1, CCN2, CCNG1, CCT2, CCT6A, CD274, CDC50A, CDH2, CDK17, CDK2AP1, CDK4, CDKN1B, CDR2, CEP170, CIAO2A, CISD1, CLDN11, CNN3, COL4A1, COL4A2, COPB1, COX5A, COX7A2L,
CRIM1, CTHRC1, CXCL8, CYTL1, DANCR, DBI, DCAF12L1, DDX47, DERA, DNAJB4, DPM1, DUSP6, DYNC1I2, DYNLT1, ECHS1, EDN1, EEF1A1, EEF1A1P9, EEF1B2, EEF2, EFEMP1, EFNA1, EIF3E, EMCN, ENC1,
ESM1, ETFA, F2RL1, FABP4, FABP5, FAM107B, FAM171A1, FAM43A, FAM91A1, FHL2, FILIP1L, FLRT2, FN1, FNBP1L, FNDC3B, FRMD6, FTH1, FTH1P5, GABARAP, GABARAPL1, GALNT1, GASK1B, GGH, GJA1, GLIPR1,
GMFB, GNG11, GNG12, GNG5, GPX1, GPX4, GPX8, GTF3C6, H2AZ1, H3P6, HDAC2, HIF1A, HMGN1, HMGN2, HMGN3, HNRNPA1, HNRNPK, HOXA9, HSP90AA1, HSPD1, ID3, IGFBP7, IRF2BPL, ITGAV, KARS1,
KIF5B, KIT, KPNB1, KRT10, LAMB1, LAP3, LAPTM4A, LDHB, LIMS1, LINC01013, LINC02915, LRRC70, LUZP6, LYPLA1, MAFF, MAGED1, MAP1B, MAP1LC3B, MARCKS, MAT2B, MGARP, MICU2, MIR4435-2HG, MLLT11, MMRN1,
MORF4, MORF4L1, MRFAP1, MRPL1, MRPL15, MRPL3, MRPL33, MRPS21, MTMR10, MTUS1, MYH10, MYL12A, NAA50, NACA, NAP1L1, NDUFA6, NDUFAB1, NDUFB5, NDUFS5, NDUFS6, NIPSNAP2, NMT2, NPM1, NSA2, NUAK1,
NUCKS1, NUDT4, OAT, OCIAD2, ODC1, PABPC3, PARK7, PCLAF, PGAM1, PHF10, PIM3, PLOD2, PLS3, POLR2B, PPP1CC, PRAG1, PRDX4, PRKACB, PRNP, PRRG1, PSMA4, PSMB1, PSMC6, PTX3, PXDN,
RAI14, RALA, RAN, RCN1, RCN2, RGL1, RGS3, RLIM, RND3, RPL10A, RPL11, RPL19, RPL21, RPL22, RPL22L1, RPL24, RPL26, RPL27, RPL3, RPL36, RPL39, RPL4, RPL5, RPL6, RPL7,
RPL9, RPS14P3, RPS20, RPS25, RPS26, RPS27L, RPS3A, RPS6, RPS8, RTN4, RTRAF, SARAF, SEC11A, SEC14L1, SELENOF, SEPTIN10, SHLD2, SKP1, SLC38A2, SLC7A11, SLC7A7, SMAD1, SMS, SNHG6, SNRPD3,
SNRPG, SOX17, SOX4, SRP9, STARD3NL, STX12, SUB1, SUMO2, TANK, TBC1D4, TBCA, TCEAL9, TCF4, TCIM, TFPI2, TGFB1I1, TGFB2, TGFBR2, THBS1, TIPARP, TM4SF18, TMA7, TMEM123, TMEM237, TMEM258,
TMEM263, TMEM47, TMSB4X, TNFSF15, TNFSF4, TNPO1, TOMM20, TOP2B, TPM1, TPT1, TSPAN13, TUBA1A, TUBA1C, TXNRD1, UBA2, UROD, VDAC2, VOPP1, WDR82, WWTR1, YIPF5, YPEL5, YTHDF2, YWHAQ, ZNF146,
ZNG1A
